Organism: Homo sapiens
Source: Enrichr library LINCS L1000 Chem Pert
Set type: genes differentially expressed after treatment with a drug or compound
Resource: https://clue.io/

Up-regulated or higher (29):
- ADH5 (alcohol dehydrogenase 5 (class III), chi polypeptide)
- AGO2 (argonaute RISC catalytic component 2)
- AKT1 (AKT serine/threonine kinase 1)
- AMIGO2 (adhesion molecule with Ig like domain 2)
- ASRGL1 (asparaginase and isoaspartyl peptidase 1)
- AURKA (aurora kinase A)
- BIRC2 (baculoviral IAP repeat containing 2)
- CCDC144A (coiled-coil domain containing 144A)
- CDKN2D (cyclin dependent kinase inhibitor 2D)
- DNAH3 (dynein axonemal heavy chain 3)
- ENTREP3 (endosomal transmembrane epsin interactor 3)
- EPB41L3 (erythrocyte membrane protein band 4.1 like 3)
- ERAL1 (Era like 12S mitochondrial rRNA chaperone 1)
- ERG (ETS transcription factor ERG)
- ESR1 (estrogen receptor 1)
- FBXL12 (F-box and leucine rich repeat protein 12)
- GHR (growth hormone receptor)
- GRIK1 (glutamate ionotropic receptor kainate type subunit 1)
- GRN (granulin precursor)
- GTF2H2B (general transcription factor IIH subunit 2B (pseudogene))
- GTF2H3 (general transcription factor IIH subunit 3)
- JPT2 (Jupiter microtubule associated homolog 2)
- NKAPD1 (NKAP domain containing 1)
- PLS1 (plastin 1)
- PRAF2 (PRA1 domain family member 2)
- RAP1GAP (RAP1 GTPase activating protein)
- TCP11L1 (t-complex 11 like 1)
- TLCD3A (TLC domain containing 3A)
- ZWINT (ZW10 interacting kinetochore protein)

Down-regulated or lower (8):
- ADCK2 (aarF domain containing kinase 2)
- CHRNA5 (cholinergic receptor nicotinic alpha 5 subunit)
- EGFR (epidermal growth factor receptor)
- KRT31 (keratin 31)
- LPGAT1 (lysophosphatidylglycerol acyltransferase 1)
- MPP3 (MAGUK p55 scaffold protein 3)
- PPP2R5D (protein phosphatase 2 regulatory subunit B'delta)
- TM9SF1 (transmembrane 9 superfamily member 1)

Set: CPC009 A375 6H-BRD-K49094915-10.0
